Organism: Homo sapiens
Source: Enrichr library L1000 Kinase and GPCR Perturbations
Set type: genes differentially expressed after knockdown, knockout, mutation or overexpression of the named gene
Resource: https://clue.io/

Up-regulated or higher (300):
ABCA4, ACRV1, ACSL4, ACTL7B, ADAM28, ADAM5, ADAMTS8, ADCY10, ADCYAP1R1, ADGB, ADISSP, ADRA1A, AKAP3, AKIRIN2-AS1, ALDH7A1, ALLC, ALX3, ANKRD40CL, ANKS1B, AQP4, ARHGAP25, ARHGEF15, ARHGEF7, ASMTL-AS1, ATG12,
ATP1B2, ATP1B4, B4GALNT1, BAZ1B, BRS3, BTF3, BTN2A3P, C19orf73, C1orf115, C1orf21, CA5B, CAAP1, CACNA1G, CADPS, CALD1, CARD14, CARF, CCDC30, CCDC40, CCNP, CCR5, CDH9, CEBPG, CEP41, CHD1L,
CHD2, CHGB, CHRND, CHST5, CMKLR2, CNGB1, CNKSR2, CNOT4, CRAT, CRHR1, CTSG, CYP2A7P1, CYP2D6, CYP4A11, CYRIB, CYSLTR1, DFFB, DHX16, DISC1, DLGAP1, DLGAP2, DLK2, DMD, DNAJB14, DRICH1,
DTX3, EDA, EHMT2, EIF5B, EPB41L4A-DT, EXO5, FABP2, FAM124B, FAM182B, FBXO4, FBXW11, FN3K, FUT7, GABRG2, GABRR1, GAL3ST4, GCNT4, GEMIN8, GIP, GJA9, GLI2, GLT8D2, GNB1L, GNL3LP1, GOT1,
GPATCH2L, GPR12, GPR37L1, GRIK1, GRIN1, GRIN2A, GRM5, GUCY2D, H4C1, HCCS, HECW1, HERC4, HERC6, HIGD1B, HOXD9, HRH2, HYOU1, IFNA6, IFT54, IL17A, IL3, IQSEC2, IZUMO4, JHY, KATNBL1,
KCNA4, KCNE2, KCNJ5, KCNK15, KCNV1, KCTD20, KIAA0509, KIF14, KIF17, KXD1, LALBA, LDAH, LIMA1, LINC00312, LINC00588, LOC100093698, LOC100507619, LOC257152, LOC284244, LOC389906, LOC441204, LOC57399, LRP2BP, LRRC19, LZTS1,
MAGEA8, MAGEB3, MAGEB4, MAGIX, MAPK8, MAPK9, MATK, MAU2, MGAT4C, MILR1, MIR9-1HG, MMP15, MMP28, MORC1, MRPS18C, MTM1, MTNR1A, MYBPH, MYCNOS, MYO7B, MYOG, NCR2, NCS1, NFATC4, NIPSNAP3B,
NOTCH3, NPC1, NPY2R, NUDT7, NUP214, OCLM, OGA, OR1A2, OR1E1, OR6A2, OR7C1, OSBP, OTUD7B, OVOL2, PAX3, PCDH11X, PCDHGA3, PCDHGB5, PDGFB, PHEX, PKD1L1-AS1, PKP2, PLAAT2, PLSCR2, POLR1HASP,
POM121L9P, POU3F2, PPARD, PPP2R3B, PRDM13, PRDM14, PRDM16, PREX2, PRIM2, PRKCE, PRKX, PRM1, PTK2B, PTPN1, RAB30, RAD52, RBMY2FP, RECK, REEP2, RFPL1S, RGS20, RGS7, RIMBP2, RIMS2, RNF122,
RNF17, RPL35A, RPS24, RREB1, RRH, RTEL1, S1PR1, SATB2, SCARB1, SCYL2, SEMA7A, SEZ6L, SHH, SIGLEC6, SIRT5, SIX2, SLC1A3, SLC25A30, SLC4A5, SLC6A5, SNRNP70, SNX13, SOX18, SP4, SPIN2A,
SPINT3, ST20, ST8SIA5, SUV39H2, SYCE1L, SYT12, SYT13, TAS2R4, TASL, TBCC, TCL1B, TECTA, TEP1, TEX14, TEX41, TFR2, TIAM2, TIMM8A, TMC5, TMEM161A, TNNI3K, TP53AIP1, TP53I11, TRIM13, TRIM48,
TRIP11, TRMT2B, TRMT61A, TUB, URB1, USH2A, VENTXP1, VIP, VN1R1, WRNIP1, ZBTB33, ZFTRAF1, ZNF225, ZNF235, ZNF329, ZNF343, ZNF442, ZNF480, ZNF493, ZNF536, ZNF551, ZNF562, ZNF571, ZNF606, ZNF695

Down-regulated or lower (300):
ABCA3, ABCF2, ACADL, ACBD4, ADCY8, AIFM1, AKR1C1, AKR1C2, ANKRD40, ANXA2P3, APOL2, ARIH2, ASAP3, ATP6AP1, ATP6V0C, BECN1, BFSP2, BLMH, BLVRA, BMI1, BMP1, BOK, BORCS6, BORCS8, BRF1,
C5orf22, CAMKK2, CAPZB, CCDC51, CD5L, CDC25A, CDK5, CELSR2, CELSR3, CENPS, CFAP410, CLIC3, CLTC, CNOT1, COG2, COL2A1, COPS6, COPS7B, COPZ1, CREB3, CREBZF, CST8, CTC1, CWF19L1, CYC1,
DDB2, DDI2, DDR1, DDX23, DLX6, DMTN, DNAJB12, DNAJC22, DOC2A, DRAP1, DZANK1, EBAG9, EEF1A1, EIF2AK1, EIF3B, EMILIN2, ENOSF1, ENSA, ENTPD2, EPB41L1, ERGIC3, ESF1, F3, FASLG, FAT1,
FBXL8, FBXO41, FBXO9, FGF3, FKBP1A, FOCAD, FRS3, FTO, GALK1, GALNT10, GCFC2, GDE1, GDF15, GFER, GFOD2, GIPC2, GMEB1, GOLGA2, GRB2, GRIK5, GRWD1, HDAC3, HECTD4, HLA-F-AS1, HNRNPA1,
HNRNPUL2, HRAS, HROB, HTR6, IFNB1, IFT122, IGF1R, IGHG1, IGHV5-78, IGLL1, IKBKB, IL1RAP, INCENP, INTS12, ITGA10, IVL, JADE2, KAT5, KAT6A, KBTBD4, KCNK7, KDELR2, KEL, KLK5, KRT23,
LAMB2, LGALS3BP, LOC730101, LOC79999, LRP1, LRP5L, LRRC75B, MAF, MALT1, MAPK13, MAPKAPK3, MCAT, MEPCE, MMP11, MRPL28, MSRB1, MTA2, MTHFR, MUTYH, MVP, MZT2B, NCOA1, NDRG4, NIN, NME1,
NME3, NMT1, NOCT, NOL9, NPEPPS, NRDC, NRF1, NUDT18, NUMA1, OGFOD2, OSBPL10, OSBPL8, OXCT2, PACS2, PAX5, PBRM1, PCBP3, PCBP4, PCGF1, PCGF2, PGRMC1, PHB1, PIDD1, PIGC, PLD1,
PLSCR3, PMF1, POFUT2, POLDIP3, POLR2D, POMC, PPIA, PPIL2, PPP4R2, PRKY, PRORP, PRPSAP2, PSD4, PSMB5, PSMD1, PSMD9, PSME3, PUM2, PZP, R3HCC1, RBFA, RBM14, RBM4, RIMS3, RLF,
RPIA, RPL13A, RPL19, RPL21, RPL23A, RPL27A, RPL32, RPL37, RPL38, RPL41, RPL6, RPL7A, RPLP0, RPLP1, RPN1, RPS10, RPS12, RPS13, RPS18, RPS19, RPS23, RPS27, RPS29, RPS4X, RPS6,
RPS6KC1, RRM1, RRP1B, RSL1D1, SACM1L, SDHB, SDR39U1, SEMA3B, SENP2, SERPINA10, SETD1A, SETD3, SGF29, SH2B1, SLC11A2, SLC22A2, SLC48A1, SLC8B1, SMG5, SND1, SNRNP40, SNTB2, SNU13, SNX4, SOX30,
SPDL1, SPOCK2, SSRP1, SSX5, ST3GAL2, STARD7, STK11, STUB1, STXBP2, SUPT20H, SUPT4H1, SZRD1, TBC1D10B, TECR, TM2D3, TMEM50A, TMPO, TMSB10, TPI1, TRAK2, TRMO, TSC1, TSC22D2, TTF1, TUBA1A,
TUBD1, TUSC2, TXNRD2, TYK2, UBAP2, UBE2G2, UBE2Z, UBE3C, UBE4B, UBOX5, UBR4, UCP3, UGT2B28, USP9Y, VCP, WDR4, WDR6, XBP1, YLPM1, ZBTB35, ZMAT4, ZMIZ2, ZNF276, ZNF510, ZNF639

Set: SNRK knockdown 96h HEPG2
